# Cortex RNA M34 Module (Darkmagenta) PMID26900923

Organism: Homo sapiens
Source: Enrichr library HDSigDB Human 2021
Set type: gene signatures collected for Huntington's disease research
Resource: https://www.hdinhd.org/

Genes (1028):
AAK1, AASDH, ABCA3, ABCA5, ABCA7, ABCA8, ABCC5, ABHD2, ACACA, ACSL6, ACTL10, ACVR1B, ACVR2B, ADAM22, ADAR, ADARB1, ADARB2, ADAT1, ADAT2, ADCY1, ADCY3, ADCY6, ADCY9, ADD2, ADGRL2,
ADGRL3, ADRA1A, AFDN, AFF2, AFF3, AFF4, AFG3L1P, AGAP1, AGBL4, AGL, AGPAT3, AGTPBP1, AKAP10, AKAP13, AKAP5, AKAP6, AKAP9, AKT3, ALG10, ALG10B, ALK, ALKBH8, ALS2, ANAPC1, ANK1,
ANK2, ANK3, ANKFN1, ANKFY1, ANKRD11, ANKRD61, ANO3, AP3B1, AP3D1, APC, APPBP2, AQR, AR, ARAP2, ARFGEF2, ARFGEF3, ARHGAP20, ARHGAP21, ARHGAP26, ARHGAP32, ARHGAP5, ARHGEF11, ARHGEF12, ARHGEF9, ARID1B,
ARL5A, ARMCX4, ARNT, ARNT2, ARRB1, ASAP1, ASB3, ASCC2, ASCC3, ASH1L, ASXL1, ASXL2, ASXL3, ATF7, ATF7IP, ATP11A, ATP2B1, ATP2B3, ATP8A1, ATP8A2, ATRN, ATRNL1, ATRX, ATXN1L, ATXN7L1,
AVL9, BACE1, BAZ2B, BBOF1, BBS1, BBX, BCL9, BICD1, BIRC6, BMP3, BMPR2, BOD1L1, BPTF, BRD10, BTBD7, BTBD8, BTRC, CACNA1A, CACNA1B, CACNA1C, CACNA1D, CACNA1E, CACNA1I, CACNB4, CALN1,
CAMK1D, CAMK4, CAMTA1, CAST, CASTOR2, CASTOR3P, CC2D2A, CCDC121, CCDC159, CCDC171, CCDC186, CCDC39, CDC42BPA, CDH12, CDH2, CDH6, CDH7, CDH8, CDK14, CDK5RAP2, CDK6, CDKL5, CDS2, CELF1, CELF2,
CEMIP, CEMIP2, CEP162, CEP250, CEP290, CERKL, CHD2, CHD3, CHD6, CHD7, CHD8, CHRFAM7A, CHRNA7, CIT, CKAP5, CLASP1, CLASP2, CLCN5, CLCN6, CLEC18A, CLEC18B, CLEC18C, CLGN, CLOCK, CLSTN2,
CLVS1, CMTM4, CMYA5, CNKSR2, CNOT1, CNOT6, CNTN4, CNTNAP2, CNTNAP5, CNTRL, COBL, COG5, COL12A1, CPEB4, CPLANE1, CPSF4L, CRACR2A, CREB3L2, CREBBP, CREBL2, CSMD1, CSRNP3, CTNNA3, CTR9, CUX1,
CYB5D1, CYFIP1, CYFIP2, CYLD, CYP4X1, CYYR1, DDX46, DEF8, DENND4A, DENND4C, DEPDC5, DEPTOR, DGKH, DGKI, DGKQ, DHTKD1, DHX57, DIAPH1, DIAPH2, DICER1, DIDO1, DIP2A, DIP2C, DISP2, DLG2,
DLG5, DLGAP2, DMXL2, DNAAF9, DNAJB14, DNAJC13, DNAJC16, DNMT1, DOCK1, DOCK3, DOCK4, DOCK9, DOK6, DOP1A, DOP1B, DPP8, DPY19L4, DPYSL3, DROSHA, DRP2, DSCAM, DST, DSTYK, DUBR, DUSP19,
DYNC1H1, DYNC2H1, DYNC2I1, DZANK1, EFCAB5, EFR3B, EIF1AX, EIF1AY, EIF2AK4, EIF4G1, EIF4G3, ELAPOR2, ELK1, ELP1, EML5, EML6, EP400, EPB41L4B, EPG5, EPHA5, ERBB4, ERC1, ERC2, ERICH3, ERICH5,
ESYT2, ETNK2, EVI5L, EXOC4, EXOC6B, EXPH5, EXTL3, F8, FADS2, FAM120B, FAM135B, FAM168A, FAM168B, FAM171B, FAM193A, FAM217B, FAM227A, FAN1, FARP1, FARP2, FAT1, FAT3, FAT4, FAXC, FBH1,
FER, FGD4, FGF14, FIP1L1, FKBP15, FKTN, FLNA, FLNB, FLT1, FMN1, FNBP1, FOXO3, FREM2, FRMD4A, FRMPD3, FRMPD4, FRRS1L, FRS2, FRY, FRYL, FSTL4, FZD3, GABRA2, GABRB1, GABRB2,
GABRG3, GAN, GAPVD1, GAS7, GATAD2B, GBF1, GCNT7, GFM1, GFPT1, GHRL, GIGYF2, GLG1, GLRA3, GLT1D1, GNPTAB, GOLGA4, GOLGB1, GPHRA, GPHRB, GPLD1, GPR107, GPR158, GPR26, GPR55, GPR63,
GPR75-ASB3, GPRIN3, GRID2, GRID2IP, GRIK3, GRIN2A, GRIN2B, GRIN3A, GRIP1, GRK3, GRM5, GTF3C1, GTF3C3, GUCY1A2, HCFC1, HDAC4, HDLBP, HEATR5B, HECTD1, HECTD4, HECW1, HELZ, HERC1, HERC2, HGF,
HINT3, HIP1, HIPK2, HJURP, HMBOX1, HRH2, HS6ST3, HSPA12A, HSPA4L, HTR1F, HTR2A, HUWE1, ICE1, IFT140, IFT172, IGF1R, IGF2BP3, IGF2R, IGFN1, IGSF6, IKZF4, IL1RAPL1, ILDR2, INO80D, INPP1,
INPP5B, INSR, INTS7, IQCC, IQGAP2, ITGAM, ITGB8, ITPKB, ITPR1, ITPR2, ITSN2, JAKMIP2, JAKMIP3, JMJD4, KASH5, KATNAL1, KATNIP, KCNA2, KCNA3, KCNB2, KCNG3, KCNH1, KCNH5, KCNH7, KCNJ3,
KCNJ6, KCNK9, KCNMA1, KCNN3, KCNQ3, KCTD16, KDM3B, KDM4A, KDM5A, KIAA0319, KIAA0586, KIAA1549L, KIDINS220, KIF13B, KIF1A, KIF1B, KIF21A, KIF26B, KIF3C, KIF5A, KIF5B, KIF5C, KLF12, KLF3, KLF7,
KLHL11, KLHL15, KLHL24, KLHL34, KNDC1, KREMEN1, KRT12, KRT20, KSR1, KSR2, KTN1, L1CAM, L3MBTL1, L3MBTL3, LARP4B, LCOR, LGI2, LIMCH1, LMBRD2, LMLN, LMO7, LMTK2, LNPEP, LPCAT1, LPGAT1,
LRBA, LRP1, LRP1B, LRRC14B, LRRC8B, LSAMP, LYST, MACF1, MAGI1, MAGI2, MAML3, MAN1A2, MAP2K6, MAP3K4, MAP3K9, MAP4K4, MAPK9, MAPKBP1, MARS2, MAST2, MAST4, MAU2, MBD5, MBOAT2, MCCC1,
MCM3AP, MDC1, MDM4, MECP2, MED12L, MED13L, MEF2A, MEG3, MEGF9, MEI1, METTL4, MGA, MGAT5, MIAT, MIB1, MICAL3, MIDEAS, MINAR1, MKLN1, MOB1A, MOB1B, MON1B, MORC2, MOSPD2, MPDZ,
MPRIP, MPZL3, MRE11, MRS2, MST1, MST1L, MTA3, MTCL3, MTMR3, MTMR9, MTOR, MTURN, MYCBP2, MYH10, MYO5A, MYO9B, MYSM1, MYT1L, NAT10, NAV1, NAV2, NAV3, NBAS, NBEA, NBR1,
NCAM2, NCOA1, NCOA2, NCOA6, NCOR1, NDST1, NEBL, NEDD4, NEK1, NEO1, NETO1, NF1, NFASC, NFAT5, NFRKB, NHLRC2, NHS, NHSL2, NIBAN1, NIPA1, NIPA2, NMT1, NOS1, NOS1AP, NR2C2,
NRCAM, NRG1, NRIP1, NSD1, NSD2, NSMCE3, NT5C2, NTRK2, NUMA1, NUP155, NUP205, NUP214, NUP93, NWD1, NYAP2, ODF2, OGDH, OGDHL, OGFOD1, OPA1, OPHN1, OPRM1, OR52W1, OTUD3, PAPLN,
PAQR3, PARM1, PARP14, PCDH7, PCDHA1, PCDHA10, PCDHA13, PCDHA2, PCDHA5, PCDHA9, PCDHAC2, PCDHB11, PCDHB12, PCDHB13, PCDHB15, PCDHB2, PCDHB8, PCDHGA1, PCDHGA10, PCDHGA11, PCDHGA12, PCDHGA3, PCDHGA4, PCDHGA5, PCDHGA6,
PCDHGA9, PCDHGB1, PCDHGB2, PCDHGB6, PCDHGB7, PCDHGC3, PCDHGC4, PCDHGC5, PCGF5, PCID2, PCLO, PCNX1, PDCD11, PDCD6IP, PDE11A, PDPK1, PDPK2P, PDPR, PDS5A, PDZD7, PEG3, PEX5L, PGAP1, PGGT1B, PGR,
PHACTR1, PHACTR2, PHC3, PHF10, PHF21A, PHF24, PHKA2, PHLPP2, PI4KA, PIAS1, PIGB, PIGG, PIK3CB, PIK3R4, PIKFYVE, PLCB4, PLCG1, PLCXD2, PLEKHH2, PLEKHM3, PLXNA2, PLXNA3, PLXNA4, PNPLA6, POC5,
POLR1A, POLR3A, POU2F1, PPARGC1A, PPIP5K1, PPM1L, PPP1R12B, PPP1R9A, PPP6C, PPP6R2, PRAM1, PRDM10, PRDM11, PREPL, PRKCE, PRKDC, PROX1, PRP4K, PRPF8, PRRC2B, PRRC2C, PRRG3, PRXL2C, PSD3, PTAR1,
PTPN4, PTPRB, PTPRD, PTPRG, PTPRK, PTPRT, PUM1, PYGO1, RAB11FIP4, RAB22A, RAB30, RAB3C, RAB3GAP1, RAB3GAP2, RAD18, RAD54L2, RALGAPA1, RALGAPB, RALGPS1, RAP1GAP2, RAPGEF1, RAPGEF2, RAPGEF5, RASAL2, RASSF8,
RBM33, RBMS1, RBSN, RELN, REST, RGS6, RGS7BP, RIMBP2, RIMBP3, RIMBP3B, RIMBP3C, RIMS1, RIMS3, RMND1, RNF130, RNF141, RNF150, RNF214, RO60, ROBO2, RORA, RPRD1A, RPS6KA3, RPTOR, RREB1,
RYR1, RYR2, RYR3, S100PBP, SAMD12, SAMD5, SAMHD1, SBF2, SCAF11, SCARB2, SCN1A, SCN2A, SCN2B, SCN8A, SCRN1, SDK1, SEC22C, SECISBP2L, SEL1L, SEPSECS, SESN3, SETBP1, SETD2, SETD5, SETX,
SGCD, SGIP1, SGTB, SHC3, SHPRH, SHROOM4, SIGLEC1, SIGLEC24P, SIGLECL1, SIPA1L3, SLC12A6, SLC16A14, SLC16A7, SLC24A2, SLC24A4, SLC25A30, SLC26A2, SLC2A13, SLC36A4, SLC38A1, SLC39A9, SLC43A2, SLC4A10, SLC4A7, SLC4A8,
SLC9A7, SLCO4C1, SLIT1, SLIT2, SLIT3, SLK, SMAD4, SMARCA2, SMC1A, SMCR8, SMG6, SNAPC1, SNRNP200, SNTG1, SNX27, SNX29, SNX29P2, SOCS4, SOD2, SON, SORL1, SOX5, SOX6, SPAG9, SPATA31F3,
SPECC1, SPECC1L, SPG11, SPHKAP, SPOCK2, SRGAP2, SRGAP3, SRR, SRRM2, SSH1, ST8SIA1, ST8SIA6, STARD4, STIM1, STK24, STON2, STRN, STX1B, STXBP5, STXBP5L, SUGP2, SV2B, SYN3, SYNE1, SYNRG,
SYT14, SYT2, SYTL5, TAF1, TAF1L, TANC2, TBC1D16, TBC1D5, TBC1D8B, TBCK, TBL1X, TBL1Y, TCAF1, TCP11L1, TDRKH, TECPR2, TENM1, TENM4, TEP1, TGFBRAP1, THADA, THOC2, THRB, TLN2, TMEM131,
TMEM132B, TMEM132C, TMEM132D, TMEM181, TMEM239, TMEM245, TMOD2, TMTC1, TNFRSF18, TNKS, TNPO1, TNPO2, TNR, TNRC6A, TNRC6B, TNRC6C, TOM1L2, TOPBP1, TP53BP1, TPR, TRAF3IP2, TRAK2, TRANK1, TRAPPC11, TRERF1,
TRIM56, TRIM66, TRIP11, TRIP12, TRO, TRPC1, TRPC5, TRPM2, TRPS1, TRRAP, TSC1, TSC2, TTBK2, TTC17, TTC28, TTC3, TTC39B, TUBGCP6, TULP4, UBAP2L, UBE3A, UBE4B, UBR2, UBR4, UBXN2A,
UBXN2B, UHMK1, UNC80, UPRT, USF3, USP13, USP24, USP25, USP32, USP34, USP40, USP49, USP6, USP8, USP9X, USP9Y, UTP20, UTP6, UTRN, VEZT, VKORC1L1, VPS13A, VPS13B, VPS13C, VPS13D,
VPS33A, VPS8, VWA5A, VWA8, WARS2, WASF2, WASF3, WDFY3, WDR31, WDR33, WDR48, WDR7, WEE1, WNK1, WNK3, WWC2, XKR4, XPNPEP3, XPO4, XPO5, XPO7, XPR1, XRN1, XYLT1, YAE1,
YEATS2, YOD1, ZBTB37, ZBTB38, ZC3H12B, ZDHHC21, ZDHHC23, ZFC3H1, ZFHX4, ZFYVE16, ZFYVE26, ZGPAT, ZHX1, ZNF107, ZNF117, ZNF136, ZNF208, ZNF235, ZNF292, ZNF318, ZNF333, ZNF334, ZNF382, ZNF398, ZNF407,
ZNF445, ZNF462, ZNF490, ZNF493, ZNF526, ZNF536, ZNF551, ZNF595, ZNF600, ZNF605, ZNF618, ZNF646, ZNF652, ZNF704, ZNF708, ZNF716, ZNF718, ZNF726, ZNF728, ZNF729, ZNF732, ZNF827, ZNF831, ZNF880, ZNF90,
ZNF91, ZNF99, ZZEF1

Study: PMID:26900923
